# BRD-K12184916_NVP-BEZ235_SKBR3_24_h_1.11_um

Organism: Homo sapiens
Source: Harmonizome dataset LINCS L1000 CMAP Signatures of Differentially Expressed Genes for Small Molecules
Set type: small molecule perturbation
Association: gene-small molecule associations by differential expression of gene following small molecule perturbation
Measurement: gene expression by L1000 assay

Increased expression (105):
- IGBP1 (immunoglobulin binding protein 1)
- TPP1 (tripeptidyl peptidase 1)
- ZNF277 (zinc finger protein 277)
- YBX3 (Y-box binding protein 3)
- IDS (iduronate 2-sulfatase)
- NPAS2 (neuronal PAS domain protein 2)
- RGS10 (regulator of G protein signaling 10)
- CDKN1B (cyclin dependent kinase inhibitor 1B)
- S100P (S100 calcium binding protein P)
- DAPK1 (death associated protein kinase 1)
- RPL31 (ribosomal protein L31)
- LCN2 (lipocalin 2)
- ZNF217 (zinc finger protein 217)
- GRB7 (growth factor receptor bound protein 7)
- CAMK2N1 (calcium/calmodulin dependent protein kinase II inhibitor 1)
- IRS2 (insulin receptor substrate 2)
- FOXO3 (forkhead box O3)
- PLCB4 (phospholipase C beta 4)
- MYLIP (myosin regulatory light chain interacting protein)
- RGS20 (regulator of G protein signaling 20)
- ZNF91 (zinc finger protein 91)
- GAB2 (GRB2 associated binding protein 2)
- SCGB2A1 (secretoglobin family 2A member 1)
- ZKSCAN1 (zinc finger with KRAB and SCAN domains 1)
- LRP12 (LDL receptor related protein 12)
- CEACAM6 (CEA cell adhesion molecule 6)
- GREM1 (gremlin 1, DAN family BMP antagonist)
- SPDEF (SAM pointed domain containing ETS transcription factor)
- GALNT6 (polypeptide N-acetylgalactosaminyltransferase 6)
- WASHC4 (WASH complex subunit 4)
- BICD1 (BICD cargo adaptor 1)
- EIF3D (eukaryotic translation initiation factor 3 subunit D)
- NSA2 (NSA2 ribosome biogenesis factor)
- SQSTM1 (sequestosome 1)
- PTPRF (protein tyrosine phosphatase receptor type F)
- PIK3IP1 (phosphoinositide-3-kinase interacting protein 1)
- SLC35A3 (solute carrier family 35 member A3)
- DDB2 (damage specific DNA binding protein 2)
- SECISBP2L (SECIS binding protein 2 like)
- CLEC2B (C-type lectin domain family 2 member B)
- MAN2A1 (mannosidase alpha class 2A member 1)
- PNMA2 (PNMA family member 2)
- KLHL24 (kelch like family member 24)
- MLPH (melanophilin)
- CREBL2 (cAMP responsive element binding protein like 2)
- HBP1 (HMG-box transcription factor 1)
- SNHG32 (small nucleolar RNA host gene 32)
- ANKRA2 (ankyrin repeat family A member 2)
- ENC1 (ectodermal-neural cortex 1)
- NQO1 (NAD(P)H quinone dehydrogenase 1)
- SWAP70 (switching B cell complex subunit SWAP70)
- ELF3 (E74 like ETS transcription factor 3)
- OSER1 (oxidative stress responsive serine rich 1)
- EIF4B (eukaryotic translation initiation factor 4B)
- TBL1X (transducin beta like 1 X-linked)
- ERBB2 (erb-b2 receptor tyrosine kinase 2)
- P2RX4 (purinergic receptor P2X 4)
- MXI1 (MAX interactor 1, dimerization protein)
- MVP (major vault protein)
- CEP68 (centrosomal protein 68)
- GLRX (glutaredoxin)
- NBPF10 (NBPF member 10)
- SOX9 (SRY-box transcription factor 9)
- EFNA1 (ephrin A1)
- MTUS1 (microtubule associated scaffold protein 1)
- FZD6 (frizzled class receptor 6)
- OPTN (optineurin)
- PDLIM5 (PDZ and LIM domain 5)
- MYO6 (myosin VI)
- MTSS1 (MTSS I-BAR domain containing 1)
- H1-0 (H1.0 linker histone)
- ATG12 (autophagy related 12)
- POLR1D (RNA polymerase I and III subunit D)
- VEGFA (vascular endothelial growth factor A)
- MANSC1 (MANSC domain containing 1)
- RETREG1 (reticulophagy regulator 1)
- PLAU (plasminogen activator, urokinase)
- 1060P11.3
- IFITM1 (interferon induced transmembrane protein 1)
- GALNT7 (polypeptide N-acetylgalactosaminyltransferase 7)
- AMIGO2 (adhesion molecule with Ig like domain 2)
- NCK2 (NCK adaptor protein 2)
- CBR3 (carbonyl reductase 3)
- CCNG2 (cyclin G2)
- MAFF (MAF bZIP transcription factor F)
- SFRP4 (secreted frizzled related protein 4)
- STXBP2 (syntaxin binding protein 2)
- QPCT (glutaminyl-peptide cyclotransferase)
- TMEM63A (transmembrane protein 63A)
- KDM5A (lysine demethylase 5A)
- GULP1 (GULP PTB domain containing engulfment adaptor 1)
- NT5E (5'-nucleotidase ecto)
- LXN (latexin)
- GDF15 (growth differentiation factor 15)
- SOD2 (superoxide dismutase 2)
- NDRG1 (N-myc downstream regulated 1)
- RPL28 (ribosomal protein L28)
- DUSP4 (dual specificity phosphatase 4)
- CRISP3 (cysteine rich secretory protein 3)
- PTX3 (pentraxin 3)
- CTSL (cathepsin L)
- CAMLG (calcium modulating ligand)
- SAT1 (spermidine/spermine N1-acetyltransferase 1)
- BACE2 (beta-secretase 2)
- CST1 (cystatin SN)

Decreased expression (78):
MYCBP, EFEMP1, CDK1, SMC4, SFTPD, COL1A2, PNP, IPO13, NMU, QDPR, CTSH, JPT1, CDKN2A, CADM1, FOLR1, MCAM, NDUFB2, LIMCH1, CCNA2, SMC1A, ICMT, JAG1, EBP, MFAP4, ADH1B,
TUBG1, CCND3, CXCL12, HNRNPAB, HIGD1A, TRA2B, MAGEA3, IGL, CDC42, PYCR1, EZH2, SDC2, PPIC, DCXR, NPY1R, DNASE1L3, MGP, SLPI, SFTPB, ID1, SRM, POLR2I, CDC25A, TNFRSF17, MYBL2,
FRZB, PRSS2, DHCR24, SRSF7, LMO4, CD47, PCCB, SKP2, PLAC8, CLU, CTPS1, PARP2, PODXL, LCP1, C4BPA, AK1, HBB, ADGRG2, KPNA2, PRDX2, BIRC5, ALDH2, PSMG1, MARS1, CHRDL1,
NES, JCHAIN, HSPA1A
